Organism: Homo sapiens
Source: Enrichr library LINCS L1000 Chem Pert
Set type: genes differentially expressed after treatment with a drug or compound
Resource: https://clue.io/

Up-regulated or higher (66):
- ABI2 (abl interactor 2)
- ACAA2 (acetyl-CoA acyltransferase 2)
- ACOX3 (acyl-CoA oxidase 3, pristanoyl)
- ADAM17 (ADAM metallopeptidase domain 17)
- ADAMTS8 (ADAM metallopeptidase with thrombospondin type 1 motif 8)
- ADSL (adenylosuccinate lyase)
- ANXA11 (annexin A11)
- ARHGDIA (Rho GDP dissociation inhibitor alpha)
- ASMTL (acetylserotonin O-methyltransferase like)
- ATP8B2 (ATPase phospholipid transporting 8B2)
- ATRAID (all-trans retinoic acid induced differentiation factor)
- ATXN10 (ataxin 10)
- C1orf35 (chromosome 1 open reading frame 35)
- C1QB (complement C1q B chain)
- CAPN7 (calpain 7)
- CCDC30 (coiled-coil domain containing 30)
- CCL5 (C-C motif chemokine ligand 5)
- CDC40 (cell division cycle 40)
- CFH (complement factor H)
- CHRNA3 (cholinergic receptor nicotinic alpha 3 subunit)
- CHRNG (cholinergic receptor nicotinic gamma subunit)
- CLDN15 (claudin 15)
- CLN8 (CLN8 transmembrane ER and ERGIC protein)
- CNOT7 (CCR4-NOT transcription complex subunit 7)
- COPZ1 (coat protein complex I subunit zeta 1)
- CORO1A (coronin 1A)
- COX7C (cytochrome c oxidase subunit 7C)
- CTSE (cathepsin E)
- CYLD (CYLD lysine 63 deubiquitinase)
- CYP51A1 (cytochrome P450 family 51 subfamily A member 1)
- DDR2 (discoidin domain receptor tyrosine kinase 2)
- DPYSL4 (dihydropyrimidinase like 4)
- EHMT1 (euchromatic histone lysine methyltransferase 1)
- EPS8L1 (EPS8 signaling adaptor L1)
- EZH2 (enhancer of zeste 2 polycomb repressive complex 2 subunit)
- FAM50A (family with sequence similarity 50 member A)
- FGF5 (fibroblast growth factor 5)
- GJB3 (gap junction protein beta 3)
- GYS1 (glycogen synthase 1)
- H2BC8 (H2B clustered histone 8)
- HDGFL3 (HDGF like 3)
- HOMER2 (homer scaffold protein 2)
- HRC (histidine rich calcium binding protein)
- HUNK (hormonally up-regulated Neu-associated kinase)
- IQGAP1 (IQ motif containing GTPase activating protein 1)
- ITPR1 (inositol 1,4,5-trisphosphate receptor type 1)
- KBTBD11 (kelch repeat and BTB domain containing 11)
- KLHL22 (kelch like family member 22)
- KRT31 (keratin 31)
- MTCL1 (microtubule crosslinking factor 1)
- NPR1 (natriuretic peptide receptor 1)
- NUP133 (nucleoporin 133)
- PDK3 (pyruvate dehydrogenase kinase 3)
- PMAIP1 (phorbol-12-myristate-13-acetate-induced protein 1)
- POP4 (POP4 ribonuclease P/MRP subunit)
- PTPN21 (protein tyrosine phosphatase non-receptor type 21)
- RBM15B (RNA binding motif protein 15B)
- RRP8 (ribosomal RNA processing 8)
- SFRP1 (secreted frizzled related protein 1)
- SLC5A6 (solute carrier family 5 member 6)
- SMC1A (structural maintenance of chromosomes 1A)
- STUM (stum, mechanosensory transduction mediator homolog)
- TAOK2 (TAO kinase 2)
- TNFRSF11B (TNF receptor superfamily member 11b)
- UBQLN2 (ubiquilin 2)
- ZNF395 (zinc finger protein 395)

Down-regulated or lower (67):
- ADIPOR2 (adiponectin receptor 2)
- PPP1R17 (protein phosphatase 1 regulatory subunit 17)
- HTR2C (5-hydroxytryptamine receptor 2C)
- PSMA7 (proteasome 20S subunit alpha 7)
- IL16 (interleukin 16)
- PIP4K2B (phosphatidylinositol-5-phosphate 4-kinase type 2 beta)
- FOLH1 (folate hydrolase 1)
- MYO1F (myosin IF)
- ALDH1A3 (aldehyde dehydrogenase 1 family member A3)
- CLEC1B (C-type lectin domain family 1 member B)
- AJAP1 (adherens junctions associated protein 1)
- BLCAP (BLCAP apoptosis inducing factor)
- ABCE1 (ATP binding cassette subfamily E member 1)
- BECN1 (beclin 1)
- CA4 (carbonic anhydrase 4)
- LOC100287483
- ANAPC5 (anaphase promoting complex subunit 5)
- ALDOA (aldolase, fructose-bisphosphate A)
- INPP5D (inositol polyphosphate-5-phosphatase D)
- ADCK2 (aarF domain containing kinase 2)
- GFPT1 (glutamine--fructose-6-phosphate transaminase 1)
- FBXL12 (F-box and leucine rich repeat protein 12)
- ADARB1 (adenosine deaminase RNA specific B1)
- APPBP2 (amyloid beta precursor protein binding protein 2)
- HDAC6 (histone deacetylase 6)
- IPO7 (importin 7)
- GNAS (GNAS complex locus)
- CACYBP (calcyclin binding protein)
- LOX (lysyl oxidase)
- CCND3 (cyclin D3)
- PPP1R13B (protein phosphatase 1 regulatory subunit 13B)
- HTR3A (5-hydroxytryptamine receptor 3A)
- BFSP1 (beaded filament structural protein 1)
- GUCY1A2 (guanylate cyclase 1 soluble subunit alpha 2)
- PPID (peptidylprolyl isomerase D)
- TGFBR2 (transforming growth factor beta receptor 2)
- RAB31 (RAB31, member RAS oncogene family)
- CALCRL (calcitonin receptor like receptor)
- HNRNPL (heterogeneous nuclear ribonucleoprotein L)
- HFE (homeostatic iron regulator)
- DHRS2 (dehydrogenase/reductase 2)
- AKT1 (AKT serine/threonine kinase 1)
- EHD2 (EH domain containing 2)
- APRT (adenine phosphoribosyltransferase)
- VPS26C (VPS26 endosomal protein sorting factor C)
- ARHGAP35 (Rho GTPase activating protein 35)
- ELAVL1 (ELAV like RNA binding protein 1)
- STAMBP (STAM binding protein)
- CRYZ (crystallin zeta)
- CD164 (CD164 molecule)
- ARAP3 (ArfGAP with RhoGAP domain, ankyrin repeat and PH domain 3)
- ATP6V1D (ATPase H+ transporting V1 subunit D)
- COX7A2 (cytochrome c oxidase subunit 7A2)
- CENPN (centromere protein N)
- APAF1 (apoptotic peptidase activating factor 1)
- BNIP3L (BCL2 interacting protein 3 like)
- PHC1 (polyhomeotic homolog 1)
- CNOT4 (CCR4-NOT transcription complex subunit 4)
- ERBB2 (erb-b2 receptor tyrosine kinase 2)
- CALU (calumenin)
- ADRA1A (adrenoceptor alpha 1A)
- ADI1 (acireductone dioxygenase 1)
- NUCB1 (nucleobindin 1)
- CDC42BPA (CDC42 binding protein kinase alpha)
- SPAG7 (sperm associated antigen 7)
- CCN2 (cellular communication network factor 2)
- ALDH9A1 (aldehyde dehydrogenase 9 family member A1)

Gene set: CPC015 NPC 24H-nocodazole-10.0
